Gene set: CC-00-ZO24_1uM
Species: Homo sapiens
Database: Harmonizome dataset NIBR DRUG-seq U2OS MoA Box Gene Expression Profiles
Description: Dose=1uM, Picotamide, Prostanoid TP Antagonists targeting TBXA2R (Novartis, 4814)
Link: https://pubchem.ncbi.nlm.nih.gov/compound/4814
Set type: drug perturbation
Association: gene-drug perturbation associations by differential expression of gene following drug perturbation
Measurement: gene expression by RNA-seq

Increased expression (9):
RPS11, MYL6, COX8A, BLOC1S1, LSM7, EIF6, SELENOM, COX6B1, ROMO1

Decreased expression (23):
SLC39A9 NT5C2 C6orf89 HOXA10 INKA2 NEFL MTOR SLC2A3 PKN1 IFNGR1 C5orf22 GNAS EBI3 NDUFB5 RPF1 MAML1 ZMIZ1 GLRX5 RBL1 SSBP2 AGBL5 FBXL16 STX16
